Gene set: CPC006 HT29 24H-hki-272-10.0
Species: Homo sapiens
Database: Enrichr library LINCS L1000 Chem Pert
Set type: genes differentially expressed after treatment with a drug or compound
Resource: https://clue.io/

Up-regulated or higher (136):
HSPG2, PKP3, ITGA4, CCR3, RTN3, GUCY1B1, NPRL3, ATP6V0A2, CACNA1D, DDX31, XK, MAGOHB, HLF, HUS1, CMKLR1, IPO7, EDEM3, PRAF2, LOXL1, IFT122, BTN3A3, C2CD3, CDK4, CHMP4A, DUSP22,
KRT4, COTL1, PTK2B, TAF1A, RFX1, PLXNA1, ERLIN1, ADH5, AKIRIN2-AS1, HEG1, ATP6V0C, HSPH1, CDHR1, FOXM1, RFPL2, NPHP4, TBC1D9B, FAM53C, PPP1R14B, CCL25, EI24, DYRK2, PROS1, ODR4, PODXL,
P4HA2, MPC2, DNMT3L, VWA7, INF2, HLTF, POP4, CAV2, A2M, NALF2, DTL, ETV2, MPIG6B, PRPF18, CDH3, BCL7C, CCKAR, ANKRA2, DDB1, INKA2, SYNGR3, RAD50, TAX1BP1, ATRAID, PTPRC,
TBC1D1, ABI2, JAG2, DDX18, MOG, ANKRD12, ARID1A, MELK, IDUA, CAPRIN1, CBX3, ALDH1L1, A4GALT, MAIP1, ASRGL1, ARHGEF3, USP14, ERGIC3, KBTBD11, RAC2, PLS1, NRF1, TCAF1, HOMER2, POLD4,
P2RY13, SLC27A3, CACYBP, GRM1, NAXD, SH3BP5, CCND2, CRBN, STIMATE, JPT2, ANXA2P2, DSG2, EP300, AKR1A1, PPP3CA, AKR1C2, BMP3, SMC1A, ACTG1, AQP1, CLN3, TAF5, B4GALT3, PMM2, CDKN2A,
ANXA2P1, ING1, ITGB5, CEP76, GULP1, TMEM258, FDFT1, BNC2, VAV3, CD81, CPD

Down-regulated or lower (87):
TBC1D31 ZXDC LINC00652 ATP2A3 ARL6IP4 CDC42BPA PLCB3 DOCK9 CNTNAP1 FXYD7 DHX29 CREBBP NRP1 QTGAL KLHL22 HSPA1A GTF2E2 ADD3 DDB2 HS6ST1 GOLGB1 DLK2 GAP43 CCNC MRPL19
GAPDH ADK CLDN11 DBI ZSCAN5A MBNL1 ZWILCH CYP1A1 BBS7 CUL9 HMGCS1 ITGA6 RETREG2 MTNAP1 ERN1 LSR PSMA7 CYFIP2 COPB2 GPR161 DPF2 STX4 AKR1C1 ZSWIM1 ADCY2
COBLL1 SLC37A4 HDAC2 IFNA2 CALML4 SUGCT ZSCAN18 ZSCAN2 CADM4 CTTN AURKA TJP1 SPAG7 STAT5B CAPNS1 FOXG1 DOK2 FBN1 H4C4 SNRPD1 IKBKE CCNH CYB5R4 APC EFCAB14
NUP133 NRAS ATP8B2 PPP1R17 CPSF7 ACKR4 C11orf58 C19orf53 HACD3 DPT NOS3 GPX1
